# GSE217873_1_v_0_nusap1_human

Organism: Homo sapiens
Source: Harmonizome dataset RummaGEO Gene Perturbation Signatures
Set type: gene perturbation
Association: gene-gene perturbation associations by differential expression of genes across RNA-seq samples from NCBI GEO
Measurement: gene expression by RNA-seq

panc1 cells control pancreas cell line pancreatic ductal adenocarcinoma wt vs panc1 cells sinusap1 pancreas cell line pancreatic ductal adenocarcinoma nusap1 knockdown transfected sirna targeted (RummaGEO, )

Increased expression (752):
KMT5B, VEGFC, PHF21A, PNRC2, LARP1B, WWC3, MBD5, ARHGAP31, ANKRD13A, KIF1C, FASTKD5, PPP1R37, NEURL4, CHD7, LRSAM1, IFNL3, CEP131, NDST1, UBR4, IQGAP3, SLC6A4, TGM2, RUNX1, PVR, DNMT1,
SMARCC1, ULK1, KMT5C, ZYX, PLAA, IFT122, TTC21A, TBC1D22B, TES, PISD, BCL2L2-PABPN1, EXT1, NEK10, VPS33A, TNFRSF10A, ELOA, MMD2, CLUH, PCDH7, TBC1D19, KIF17, PSMD14, LBR, C6orf62, ACOD1,
GATAD2A, MAPK1IP1L, SGK1, TAF9, CELSR3, PPP3CA, BRSK2, VPS26C, ADD2, BBS4, PHKA1, CERCAM, ITGA3, PI4KA, GPAT3, CCDC47, MAP7, KDM6B, C11orf96, AREL1, AMER1, MISP, WDR62, LDB2, ZHX3,
FAM204A, AOPEP, RDH12, NFX1, NGFR, SETD5, IPPK, QRSL1, IGF2BP1, BRS3, USP3, DNAAF9, ZNF641, ZNF316, LIMA1, DIO2, NOCT, HECTD3, FAF2, BRPF3, CCNF, NPIPA2, CEP164, PLA2G5, HSPA4,
COA7, FARSB, PLXNB1, EGR1, MYT1, LRCH3, PRKAB1, BCL9L, ANKRD54, ZNF143, ZSWIM7, AARS2, HCCS, PSMD12, FBRS, HSPD1, NOTCH2NLB, WDFY2, NUGGC, ITGA5, PUDP, BFSP1, TSC22D2, ABL2, CNTNAP3,
PLAGL2, ASTE1, TARS1, SGMS1, INPP1, TSC2, C19orf38, NMT1, MED22, RRAS2, STARD13, LMNB1, PARD3, TRIP10, CHD6, PSMD11, BMP1, FLACC1, COIL, DUSP8, KCNN4, CCDC117, GBA2, KCTD2, SH2D5,
ABHD5, EPB41L4B, SLC26A6, AGO2, NEDD4L, FASN, NFRKB, LUZP1, SUPT5H, SBDS, DUSP16, ARHGEF18, SNAPC4, TRMT2B, RACGAP1, BCCIP, GSPT1, COL4A5, FBXO17, SLC25A51, NECTIN2, FZD5, C12orf56, PIK3R3, SLC35F2,
NCDN, DIP2C, GNL3L, HIC2, AGFG1, KIF3B, ADRM1, SFXN1, PAX2, ZNF512B, MAPK8IP3, NBPF10, BMF, ODF2, RRP12, CCNYL1, COL5A2, ZBTB46, MAP2K7, SUN2, GBA1, MED26, ENTPD7, CYTH1, DEPDC5,
TMC7, NBR1, MROH1, NT5E, ELL2, FANCA, IRAK1, BCL6, AXL, MAML3, TEP1, AEN, TBC1D25, FBRSL1, DDIT3, VRK3, MIDN, NOMO3, PPP1R15A, MTOR, AP3D1, ATAD3B, CAMSAP1, DCAF5, FOSL2,
RCAN1, CBLL1, NBPF12, MINDY1, ADIRF, TOGARAM2, FBXW10, ASCC2, ATF3, MRTFA, EHBP1L1, POM121, CHFR, MYH9, EIF4G2, NEK11, ATP9B, CREBL2, EIF4EBP2, SECISBP2, CCDC180, TGFBR2, INTS1, INO80, PPP1R13B,
GPSM1, SEC16A, TRIOBP, FNTA, ZBTB39, ATP5PB, CDC25B, WWP2, SLC35D2, HELZ2, CPSF1, CEP72, ARHGDIA, VPS37B, SLC7A1, ENTPD5, DOCK6, PFAS, VPS11, EMX2, FAM161B, SYNDIG1, SPRING1, MARVELD2, CEP250,
ACOX1, JPT1, SMG6, ARHGEF11, PPP1R10, NLRP4, DBF4B, PRDM15, FBXO10, PLOD3, TSC1, MS4A10, CCNK, CARM1, CCN2, HMGA2, ARHGEF37, YBX3, KMT2B, SMTN, TBC1D13, MFSD11, MYPN, IFITM5, LURAP1L,
JAZF1, ABCF1, CHD4, PI4KB, DOT1L, SERPINE1, PPARGC1B, ATP6V1G1, URB1, TONSL, SLC11A2, BFAR, SAMHD1, DIDO1, KDM5C, TTC7A, SPACA6, EFEMP1, NR1D1, CATSPERB, STRADB, WASHC2A, BBIP1, SMARCA4, ECSIT,
PDSS1, ANKRD1, DNASE1L3, CNN2, COLQ, RNF115, MYO18A, DRP2, PIP4P2, ZFYVE26, TNPO3, PRMT6, DPP9, SRRT, TLN1, KLF11, LAMA5, RHAG, PITX1, ECPAS, PTPN23, MITF, IFT172, CORIN, DDX11,
KPNB1, NCOR2, LMAN2L, LRRFIP2, MCL1, HEXB, MYH14, CDCP1, PIEZO1, PSMC2, DCUN1D5, CHN1, CGNL1, RNF123, MTSS2, NFYC, ZNF473, ZCCHC2, NAP1L5, ZNFX1, DRC9, LMNA, PPP2CA, GMEB1, KCMF1,
NCAPD2, CLPB, SOWAHC, AJUBA, SMG5, NECAP1, PPP6R2, RECK, NAP1L1, CDAN1, PKP3, SBNO2, ELOVL2, AMPH, MAFK, C2orf78, NFE2L1, NCK2, MINK1, DLG5, UNC5C, UBE2O, WSB2, FNBP1, RPS6KB2,
KHSRP, NFATC2IP, PPP2R5A, ADAMTSL5, FLNB, HERC2, NPIPB5, CHAC1, SDHD, CCDC174, EIF2AK4, RGPD1, GRIA3, UNC13B, PTP4A2, INPP5A, RHBDF1, MAPRE2, CCDC134, UVRAG, DNAJB12, PRXL2C, KLF10, WBP11, NBPF20,
CCDC32, ADAP2, TLE4, PET117, RCE1, ALG13, TBX2, MPRIP, LAMC1, NACC2, SBF1, MAP3K14, PLXNB2, ZBTB5, CHEK2, TARBP2, SLC25A21, CPEB2, VARS2, RNF44, HLA-DQB2, H4C15, CELF1, PPP2R3C, C1QTNF6,
NAGK, SOBP, GABPB1, IWS1, NRDC, SAPCD2, JUN, HSPA9, PLCXD1, LDLR, DIAPH1, PPP4R1, ANKS1A, CSP2, SLC39A14, PPM1D, SLC12A4, TTC38, RBM19, GPHN, TNFRSF12A, CCNG1, KIAA0319L, MOV10, MSH5,
DLX2, PALLD, KLHL18, GCN1, ATF6, RTN4, PDCD11, PIP4K2A, SPRYD4, SMG7, INSR, PANX2, SLC4A5, EAF1, AFG1L, FAM222A, ACHE, CCDC8, DNAH1, ZNF165, RBM5, USP48, DDX39A, ACVR1B, DDX5,
STK40, SSH2, UCHL3, TECPR1, PTGER4, ANKRD30B, ARHGEF35, ID2, NID1, YTHDF1, ZGPAT, DHDDS, NPIPA5, ARID3A, EDC4, RASA3, RAD23B, KDM5B, SH3RF2, PPARG, KHDRBS3, KCTD20, RBM15, CCDC3, CAMTA2,
CARD10, LZIC, TTC24, PEX12, MYH3, CDV3, TTLL4, MED16, PRPF38A, TACC2, ATXN2L, TMTC4, UBR2, DGKD, RAP1B, MYH7B, PIWIL4, ANKLE2, FAM149B1, ABTB2, MCFD2, COPS5, PER2, ARMH3, SPNS1,
TIGD6, ZNF586, PLEKHM1, DCBLD1, STX12, EHMT1, PTPN21, MKNK2, SIK2, ZNF696, EIF3C, PACS1, ATRN, ZCCHC3, DNAJA1, ZNF335, SLC9D1, WDR37, RAI1, LIMK1, ADAM19, IGF2BP2, FUS, PTK2, WASF2,
KLF3, DUS1L, ZSCAN25, RAG2, ARMC1, SERBP1, SZT2, OPLAH, DENND5A, DNAJB2, HCN3, F2RL1, BRD4, FIRRM, PARP16, ZSWIM5, HERC1, MYO9B, VSX1, SH2B1, FRMD5, RPS6KA4, C5orf15, GREB1L, ACACB,
RNF207, CCND1, IGF2R, MICB, CTSL, NUP42, SLC38A7, SPTAN1, MIURF, PHF8, DNAJC11, GPR108, ADAMTS16, STK35, GADD45A, TAF5, ZSCAN5A, CORO7-PAM16, MMP13, TBL1X, PXK, FAM219A, VCL, DUSP18, HIRA,
FBXO32, MTO1, UIMC1, POLR3E, MAST2, SLC25A13, TGIF2, KLHL21, NBPF14, TXNIP, HOXC8, ADGRG2, ZZEF1, MAP2K4, TECPR2, TMEM87A, B3GALT2, MIA3, CLK3, TAF11, ESPL1, CC2D1B, PLEC, RANBP10, PELP1,
MYOT, TEAD4, TRIM7, CDC25A, CPEB3, SF3B3, CBX6, ALOXE3, HCAR2, AKIRIN1, OSCP1, B4GALT1, POLGARF, LRRC8E, KIAA0513, HIPK2, CCDC50, PKD1, RPTOR, ARHGAP10, OSMR, BAZ2A, SORL1, RNF11, MRPS30,
TENM2, SESN2, NCOA6, SNX25, PDP2, WDR74, CNKSR1, ADGRE5, RRAGC, NPIPB3, TLK2, RASGRF2, NFE2L3, SCG5, CD68, HOXB6, MTRF1L, CA8, ACAP3, FURIN, NBPF19, ADORA2A, KLF4, TMPPE, DENND6A,
PDCD6IP, GOLGA8O, NUP88, TTC12, CHD3, LONRF1, KHNYN, FAM110A, MARCHF3, NKAP, NTN1, SUPT6H, CARD16, SPRED2, ZFP36, SACK1G, COX10, EZH2, VAMP1, ETF1, CPEB1, ARHGAP33, CAPN2, REXO1, ATP13A1,
USP43, AP5B1, PPP1R18, KATNIP, CTDSP2, DCTN4, CASKIN2, FUBP1, RNF111, SIK3, E2F6, NBPF26, ZNF274, PPP1CC, SMPD1, SCML2, ARID1A, UBQLN1, ESRRG, MTMR12, SMCR8, SLC22A23, DUSP3, RUBCN, NUP188,
PRKAG2, DSCAM

Decreased expression (1042):
GNS, PPP1R3F, SLC29A4, LRRC8D, MYOZ3, GOLT1B, TM4SF1, SLCO4A1, SRD5A1, MAFG, CTDSPL, MRC2, SLC17A5, DNM1, ALDH4A1, ILF3, BBS2, C1QL4, GALC, ENC1, KDM4A, FNDC4, SPINT2, TRIM4, TRIM6-TRIM34,
KMT5A, HTRA1, COL26A1, KRT80, SPATA20, SLC35E2B, PHAF1, ZBED8, TMEM263, OXLD1, TGFBI, CHSY1, MTMR2, NMBR, CRABP2, TAF15, STK39, ATMIN, PEX3, TXNDC11, TRIM65, SLC12A7, HR, EPRS1, ENO2,
INHBB, JADE2, ACTN1, PDK2, POLL, AZIN1, SMARCA1, ABHD6, CEBPG, KPNA6, PSMD10, PBX1, SLC22A17, CPSF6, CNOT6, PDCL, PTPRH, BEGAIN, OGDH, CORO1C, WASF3, ZDHHC14, DCAF11, GLCE, PHC1,
NACAD, GTPBP4, TMED3, GATA5, CRMP1, ADGRA2, RIN1, CERS1, GGH, MYLIP, PROC, ETV4, CISD2, WDTC1, RFLNB, IVD, HAPLN3, OBSL1, BTNL9, CPNE3, INAVA, SERPINH1, GPRIN2, LRIG1, MARVELD1,
MVP, TMC6, SYT12, EMC10, ADGRA3, UMAD1, SPATA33, B3GALNT2, ZNF48, L2HGDH, FAM53C, UGDH, CIRBP, TNS2, LRRC45, DDB1, SDE2, GRIPAP1, SELENOT, RCBTB2, EIF4G1, ALDH7A1, DSCC1, CYB561, BMAL2,
ADGRG1, NCEH1, DPF2, PLEKHG4, TM9SF2, PYGO2, WWC1, SCD5, CNOT9, PDGFB, DDX59, GNAZ, PFKM, CD9, ARHGAP26, AKT2, IFI6, FYN, UNC119B, LASP1, CANX, ARSL, SMIM14, TMED10, BAG4,
CCDC34, NUS1, PDE6B, CCDC88B, MMP2, ARL6IP1, ABTB1, SARM1, HMG20B, SREBF1, PDK3, BCL2L12, C1orf216, GPX8, SIDT2, AIFM2, NEURL1B, TAPBP, ZXDB, SGCB, PLEKHA2, SLC35A2, UBAP2L, DGCR2, TRAPPC9,
NANOS1, GLCCI1, NDC1, IDH2, ARPIN-AP3S2, ACE, FBLIM1, CD24, CNOT8, PCGF3, CDK5RAP3, FSD1, LPCAT3, HNRNPDL, EID1, ANPEP, SH3PXD2B, NCAPG2, ARB2A, STAT5B, CFAP126, EFR3B, ISOC2, TMEM25, TIMP2,
CCNE2, LYPLA1, HOXB13, POLR3GL, VAMP3, PDGFC, SNCA, TUBE1, SLC29A1, ERFE, EEPD1, IGF2, GALM, RBM24, XPOT, PPP2R5C, CACNG6, MICU2, MORF4L1, LDHA, TMEM167B, MSX1, NOTCH3, MXRA5, PTPRS,
TALDO1, PML, PARP9, COL9A2, GPR161, MVD, ABCG1, MLEC, HCK, ADCY8, MZT1, AP1S2, SYT17, ADGRB2, ACTR6, TMEM64, RHBDF2, KRT19, TUBB2B, CCNG2, CDC37L1, ELOVL5, KCTD11, GJA1, NUP50,
FRAT1, PLXNB3, TENT5C, FKBP9, SCARB1, YEATS4, ACTG1, MBOAT7, POLD1, CAMK2N2, SMIM24, TBC1D2B, TRIM13, ZNF395, DHX38, PNPLA2, SLC41A1, HDAC2, DBNDD2, TSPYL5, AGPAT3, SDC3, SCRN1, LPCAT1, MORN4,
SLC37A4, SNX12, CLEC18A, AP3S2, OIP5, GPNMB, G3BP1, KCNH3, PCLAF, DOK3, ETV5, PEX2, GTF2F1, COPS8, EEF1AKMT2, CUL4B, RNASEH2B, DOK4, ARF6, STEAP3, WDCP, ESPNL, DGLUCY, ABAT, LIN9,
GTF2H5, ALDH6A1, SYNPO, YPEL1, PCYT2, C19orf25, NEMP2, FAM43B, AK3, ARC, NAMPT, VPS53, CYP8B1, SUCLG2, CMPK1, OXSR1, NPEPPS, NPDC1, SMIM10L2B, SLC16A3, EME1, SLC33A1, SECTM1, GHDC, RMDN2,
CAPN12, BCAS3, TGIF1, FKBP1A, ZDHHC9, FADS2, TCEAL1, ASF1B, CLEC18C, CRY1, RPL36AL, ANKRD27, PCYT1B, F8A1, CENPM, SLC25A30, DHRS11, BHLHE41, GPR107, TRIM26, RILPL2, ZNF287, GLO1, SUPT7L, ZFYVE27,
WDR44, SYNGR4, RNFT2, TPD52, ABCC3, TTLL12, NARS2, MRAS, HID1, SLC39A10, UNC93B1, EFNB3, INPPL1, MMUT, EHD3, VMA21, PTGDS, TM2D2, NFATC2, PTPN9, DIRAS1, GTSE1, SLC38A12, GABRA2, RNF2,
TUB, STX2, FUNDC1, TBCCD1, ARFGAP3, SCG2, ACBD4, RNF128, CDKL3, PABIR2, XPNPEP1, BCAM, FIBCD1, MICAL2, TSNAX, TMEM181, MTMR4, CELA2B, SRPRA, GALNT17, COL1A1, CREB3L2, WDR45, GGCX, CSPG5,
OR6J1, LMBR1, FNDC10, SUSD2, JPH3, NECTIN4, CAPN11, ZDHHC4, SND1, TMEM237, POC1B, ADSS1, WDR7, VKORC1L1, HGD, BEND3, STIMATE, SUMO1, TMEM214, PIGQ, ERGIC1, TNFAIP2, FKBP10, POLR2B, ATF5,
COL13A1, CBL, EIF6, TMEM127, FAM3B, ST3GAL3, OAT, MSL1, FSTL3, ZDHHC8, B3GNT7, RPL36A, PRSS23, ZNF740, KCNAB2, RHPN2, SH3BP4, PCDHB11, IGSF8, RRN3, ZNF133, POGLUT1, PBK, ST13, CMTM6,
ZFHX2, RAB26, BTBD9, ZNF629, CDC6, OXCT1, NGEF, RNF215, VANGL1, DERL1, MAP3K7, ZNF425, SLC8B1, BKGD, ITM2B, TEF, PXDN, ZC3H7B, CLIC4, TLE6, LTBP1, TM6SF2, ITGB4, TMCO6, TMEM164,
DHX16, MTERF3, PNMA6A, CACNG7, CCNI, CD59, DAZAP1, RFFL, CLSTN1, EPHA4, PADI2, MLXIP, ABCA2, METTL9, SCO1, CDK5R1, ALDH18A1, PDCD7, IMPA1, KDELR3, LSM1, MLLT1, TMEM59L, ACSF2, ALOX12B,
P4HA1, CDC16, ABHD16A, DPYSL2, GID4, BET1, NFYA, MMD, SLC2A1, CHD1L, DMPK, MECP2, TRIM11, C6orf89, TUBB4A, PHACTR4, TAF13, FRMD8, KHK, RIPK1, SH3GL2, UNG, CYB5D2, ZNHIT3, TMEM231,
RAB6A, GRAMD4, LOXL2, TRMT5, SLC6A14, RCBTB1, COL6A1, ATPSCKMT, ZFAND1, FAM131A, GMPR, KCNH2, SERPINA3, LXN, RAP1GAP2, TGFB1I1, FSTL1, OLFML2A, ZMPSTE24, RYK, TLE2, MSANTD3, ADAT1, ELOVL6, PIAS3,
YWHAG, STEAP1, ZNF853, PITHD1, LINGO1, GPER1, MAP7D2, NRGN, SNAP23, MYO1E, RAB29, SLC44A1, POU3F1, LRRC4B, PTP4A3, STRN3, GLIPR2, MDP1, RIN2, SSH3, TMEM92, ZBED4, LZTS1, ABHD17B, RAB6B,
MOGAT3, SERF1B, CTBS, HFE, ALDH1A3, CELSR2, DNPEP, SRPK2, PHLDA1, STX7, ZCCHC24, ASS1, NYAP1, TRIM46, TCF20, UNC5A, COL18A1, TMEM51, IRF2BPL, LRRC57, PRPF31, HOXB9, WWTR1, GNG10, SLC25A40,
ADAM11, SLC68A1, MTMR11, ATE1, F8, HIF1A, SLC7A5, CSDC2, TSPAN17, RNF39, FBXL6, LARP4B, EARS2, AGRN, GNG7, XPC, TWSG1, RNF144A, SPTSSA, PRIMPOL, TMC4, SLC24A1, SMYD5, HMG20A, ANTXR1,
SRD5A3, TRAF7, COL16A1, PARN, SCNN1B, DHTKD1, ZBED1, GRAMD1C, OTOF, KDSR, GRTP1, ANKRD42, KBTBD2, SACK1D, FGFR1, TM7SF2, SMN2, SNX22, CAMTA1, LYPD3, TMEM230, IRF2BP2, PIP4K2C, H2BC21, IL13RA1,
AMOTL1, QSOX2, PIGF, RET, SYT13, VTN, RNF5, EHD1, MND1, SPG21, DDX23, RHBDD2, COX11, HAS3, SCOC, LYRM1, STMN1, TUBGCP3, KCTD13, NFYB, AKR1B10, FAAP100, AKR1B1, PLXNA1, LETMD1,
TXNDC5, CORO2B, SLC25A29, GDI2, HMX3, SEH1L, ATP6V1D, TBP, ITM2C, CPNE8, SEC24C, RETSAT, SLC45A1, CCNDBP1, CCDC28A, MON1B, TCEAL6, PRAF2, WDR6, SNTA1, MICALL1, CIMAP1B, SPTLC1, RPRD1B, SORT1,
AQP9, AMMECR1L, CRB2, EID2, PATZ1, ACYP1, SFXN2, MPP2, HEXIM1, RAB1A, CYB561A3, SMAD3, PLIN4, GPR162, THY1, TTC19, SLC35G2, TTLL1, TMEM60, TMEM65, IGFBP4, NUDT11, PIGC, SRR, ALDOC,
LITAF, CHAMP1, PRR35, B4GALT6, LOC102724560, TRAFD1, PAPSS2, PIM3, P4HA2, MUC13, BPHL, CX3CL1, KCNG1, RWDD4, LYZ, EXOC4, SLC35A4, LPIN2, RNASEH1, OBI1, ENY2, JOSD1, SNRPA, PPP1R11, PCED1A,
TOR1A, ABLIM2, AMOT, TAFAZZIN, TDP2, RSBN1, RAB21, ASMTL, VASH1, SUDS3, PPM1H, RRAGB, CACNG4, TMEM94, TTL, CETN2, SERP1, IFITM2, EYA2, IARS2, SLC27A3, ELFN2, CHAF1B, CLDND1, STAT5A,
NUSAP1, TRUB1, DIPK1C, LMO4, PAQR7, FZD2, S100A4, DTL, TMEM150A, PDPK1, ZC4H2, MGAT4A, WNT9A, SPPL2A, WBP1L, VPS26A, HOOK2, KCTD18, CENPV, TMUB2, TWIST2, IVNS1ABP, PMS2, RSU1, TRIM45,
PADI1, TRAPPC6B, NWD1, REEP6, GPC4, EPB41, GRID1, WIPI1, DLST, PAQR8, TMPO, ZBTB12, NCAPD3, FCHSD2, KIRREL1, SRSF6, ATCAY, CYP2S1, OSBPL7, CD99L2, IFT70B, SRSF2, DAB2IP, MNS1, UNC13D,
SYP, MMGT1, WDR82, DESI2, HHIPL2, SLC1A4, AMMECR1, SLC19A1, MAP3K12, ARF1, NUDCD3, ARRB1, EVA1A, INAFM2, SPIDR, PHF13, CBR4, PIGM, POLR2K, MXRA8, CT47A12, LRRC28, GID8, SMARCD1, SALL2,
ADAR, PCK2, FDXR, KBTBD11, DLL1, ORAI3, BET1L, C1orf198, MAPK1, RDH11, NFS1, ADPRH, RAB24, AGPAT1, DTNB, ARHGEF39, RIMS3, R3HDM2, FXYD6-FXYD2, CREG1, GPBP1L1, ZCCHC7, ERVV-2, LUZP2, PADI3,
SLC6A9, MTPN, TCTN3, DAG1, ZNF467, ATF7, HSD17B11, SLC46A1, IGFBPL1, SCD, SEPTIN6, FMO3, IFITM1, C16orf86, C1orf21, LDHB, LDHD, MKNK1, LGR4, PDE4B, SH3BGRL, DLK1, PLCD1, NUBPL, SHROOM1,
FAM222B, DPAGT1, PLCH2, LIMS2, PALD1, SLC27A1, CPTP, PCTP, IGSF3, TCEAL9, POFUT2, REEP2, SLC39A11, TSKU, CLMN, NR1H2, DLAT, ZDHHC13, POLE3, SRSF1, FUZ, MLXIPL, LLGL1, RPH3AL, SAMD14,
PCYOX1L, PSRC1, RFX5, SDHA, KCNB1, FAM107B, RAB2B, PIGZ, RTL10, DBNL, PIGU, RNF182, TTI1, SPOCK2, CSF1, FNIP2, SAMD10, ATG4C, ASB13, KLHDC8A, C2orf68, CHST11, SIMC1, TULP3, TMA16,
SLC66A3, UBQLN4, CHST6, GINS1, CTBP2, PORCN, AP2A2, CSGALNACT1, PNMA2, CDK9, CZIB, HLA-DPA1, TIMM10B, SLC38A1, ST6GAL1, MGME1, TRIM3, RBMS2, ADCY5, SDC4, TBX6, INTS12, AFAP1L2, ERV3-1, TMEM97,
GABRB1, RIMS4, PFN2, ATF6B, SHKBP1, TMEM278, NUAK1, BLOC1S2, ZNF521, C2CD2L, EXOC3, CALM2, LITAFD, CCDC127, CXCL16, EID3, STAT6, NOTUM, RNF141, UHRF1, LRRC73, CMTM8, COX15, VSTM2L, AK4,
COPG2, RTBDN, TK2, GJB2, ELAVL3, CDCA7, NTSR1, LINC02762, PEX6, IL27RA, MMP14, BDH1, LIMD1, PRUNE1, HES2, TRMT11, JAK3, TSPAN1, CYP26B1, TRPV2, CD46, TUFT1, LYNX1, ARHGEF40, ARMS2,
ARL15, SIN3A, RGL2, SLC16A13, NLGN2, SIRPA, FOXRED2, UBE2L6, SGCA, PRTN3, NDUFB2, SMPD4, TMEM43, TMPRSS4, FIG4, HDAC7, BRI3BP

Study: GSE217873
Link: https://rummageo.com/term-search?q=GSE217873
